# Arx Parvalbumin Epilepsy-Like Abnormalities GSE157689 1

Organism: Mus musculus
Source: Enrichr library RNAseq Automatic GEO Signatures Mouse
Set type: genes differentially expressed between conditions of a GEO RNA-seq study

Up-regulated or higher (250):
Adck1, Ak5, Ano3, Arhgdig, Asns, Atcay, Atp2b1, Atp6-ps, Atp6v1c1, Atp6v1g2, Basp1, Baz1a, Bbln, Bdnf, Bmerb1, Brinp1, C1ql1, C1ql2, Hpca, Cacna2d3, Cacng3, Calb1, Calm2, Caln1, Camk4,
Cbln2, Ccl27a, Ccsap, Cdc6, Cdh22, Cdh9, Cdo1, Cdr1, Celf4, Cfap90, Chfr, Chgb, Chn1, Chrm1, Chrna4, Chst7, Ciart, Cnih2, Cnksr2, Cnr1, Cntn5, Cplx3, Cpsf2, Ctxn1, Cx3cl1,
Dapp1, Dkkl1, Doc2a, Dpysl3, Dusp14, Eif4a2, Elmod1, Emid1, Epha4, Ephx4, Erc2, Exog, Fam131a, Fbxw7, Frrs1l, Gabarapl1, Gabra1, Gabrd, Gabrg2, Gal3st2, Galnt9, Gap43, Gdap1, Ggta1, Gla,
Gm10359, Gm12671, Gm14411, Gm20878, Gm21742, Gm2223, Gm28437, GM38400, Gm45062, Gm7334, Gng3, Gpr22, Gpr3, Grap, Gria3, Grm8, Gtf2h1, Hook1, Idi1-ps1, Igfbp6, Il11ra3, Il12a, Il1a, Iqsec3, Itpka,
Kcnh3, Kcnip2, Kcnip4, Kcnj3, Kcnj9, Kcnk4, Kcns2, Kcnv1, Kif19a, Lamp5, Ldhb-ps, Ldoc1, Lhfpl3, Lin7a, Lin7b, Lmo4, Lrg1, Lrrc55, Lrrtm1, Mal2, Mapk10, Mas1, Matn4, Mlip, Mllt11,
Mmachc, Mpi, Mul1, Myh10, Myt1l, Nap1l2, Napb, Nars1, Nefl, Nefm, Nell1, Neto1, Neurod6, Nhp2, Nop56, Npas1, Npy, Nrgn, Nrn1, Nrsn1, Nsg1, Nwd2, Nxph1, Olfm1, Olfm2,
Oprl1, Ovol2, Pcdhb10, Pcdhb11, Pcp4, Pcsk1, Pcsk1n, Pdp1, Pgm2l1, Pmaip1, Pnck, Podxl2, Ppp3r1, Prkar1b, Prkcg, Prpf4b, Prr16, Prrt2, Rab15, Rab39b, Rab3c, Ralyl, Rbfox1, Resp18, Rflna,
Rgs4, Riox1, Riox2, Cck, Rnf32, Rprml, Rtn1, Samd12, Sbds, Scai, Scg5, Scn1a, Serpini1, Sgcd, Sh3gl2, Slc16a14, Slc17a6, Slc17a7, Slc27a3, Slc30a3, Slc7a3, Slitrk3, Smim10l2a, Snap25, Snca,
Snhg11, Snrpn, Spin2c, Sst, Sstr3, St8sia3, Stmn2, Stmn3, Stx1a, Sult4a1, Susd4, Suv39h2, Sv2b, Svop, Syngr3, Syp, Syt1, Syt16, Taf1d, Tceal6, Thbs3, Tlr6, Tmem120b, Tmem179, Tmem215,
Tmem26, Tmem59l, Tmem63c, Tnfrsf12a, Tnfsf18, Trbc2, Trhde, Trmo, Ttc3, Ttc9b, Tuba4a, Tuba8, Ube2ql1, Uchl1, Umps, Unc5a, Vgf, Vsnl1, Vxn, Wdr43, Wnt2, Ywhah, Zdhhc2, Zfp655, Zwint

Down-regulated or lower (250):
Pdzd2, Sfrp1, Bche, Il1r1, Gm5281, Pcdhga6, Plxnb1, Steap1, Cd93, Gna14, Neb, Slc22a6, Efhc1, Pla2r1, Rdh5, Tns2, Trpa1, Ocln, Lrrc32, Eln, Col18a1, Axl, Atp8b5, Ubxn10, Steap2,
Ca12, Ins2, Vat1l, Itih2, Pld6, Ephx3, Csrp2, BC051628, Mill2, Thbs2, Spty2d1, Tmem229a, Adcy3, Tbx15, Sox18, Tcp10b, Sox7, Cilp, Mlf1, Serpinb12, Col1a2, Zfp185, Fhip1a, Folr1, Adamtsl1,
Des, Fmod, Igfbp2, 5330417H12Rik, Otx2, Ccn2, Gpx8, Fzd6, Kcnmb1, Slc38a3, A2m, Star, Kirrel1, Cpap, Sec24b, Nid1, Nbl1, Dhx16, Asb18, Sema3g, Plekhh2, Aebp1, Tgfbr3, Aqp1, Hey2,
Cp, Bicc1, Msx1, Ppl, Wdr72, Cox8b, Slc13a4, Heyl, Dlc1, Ccdc9b, Mxra8, Gm6266, Tinagl1, Ccr9, Agtrap, Slc22a8, Ogn, Coro2b, Ptch1, Kcnj13, Enpp2, Mfap2, Lepr, Aldh1a2, Angpt2,
Iqgap1, Prpf40b, Ooep, Dock6, Cltrn, Lbp, Slco1a5, Flna, Fam81b, Slc6a13, Tbl1x, Adgrf5, Col8a1, Col3a1, Anxa1, Slc66a3, Fetub, Obsl1, Drc7, Cd59a, Sptlc3, Lgr4, Rasd1, Tbx3, Serpinh1,
Zic4, Foxc1, Myof, Ehd2, Igf2, Enpp3, Thbs1, Mia, Col6a1, Cfap126, Gm12185, Cped1, Zfp30, Perp, Ptprb, Cfap276, Epcip, Rsph1, Pon1, Rbpms2, Spag8, Fstl1, Evc, Calml4, Fn1,
Pdgfd, Clec3b, Gm18800, C1qtnf1, Plekhg6, Gm10775, Sostdc1, Adcyap1r1, Omd, Slc67a2, Slc22a2, Cgnl1, Ifi44, Efemp1, Cfap161, Cimap3, Or5m5, Syt9, Gper1, Fam13a, Hjurp, Prrg4, Cdh5, Igsf5, Ttr,
Cad, Trp73, Tbxa2r, Myh11, Wnk2, Capsl, Sulf1, She, Cab39l, Ecrg4, Rbm46, Aox3, Stk33, Bmp7, Rilp, Rfx4, Ccdc102a, H2-Q1, Fap, Fbln5, Flt1, Pcx, Lamb1, Wfikkn1, Ddr2,
Lef1, Pcdhb22, Efemp2, Col4a5, Spag16, Ptgis, Tgfb2, Habp2, Eya2, Enpp1, Scn10a, Spint2, Cpxm2, Prlr, Lox, Slc2a12, S1pr2, Osr1, Fgfbp1, Pcolce2, Kl, Krt8, Cavin1, Stra6, Eps8l1,
Col1a1, Ace, Cd55, Ltbp1, Gjb2, Itga1, Mylk, S1pr3, Rhpn1, Hip1, Syde1, Steap4, Acsf2, Prdm6, Prl2c5, Cfap95, Emilin1, Th, Kcne2, F5, Col16a1, Slc6a20a, Reck, Ecm2, Ano1

Study: GSE157689
